# LJP009 PC3 24H-mitoxantrone-10

Organism: Homo sapiens
Source: Enrichr library LINCS L1000 Chem Pert
Set type: genes differentially expressed after treatment with a drug or compound
Resource: https://clue.io/

Up-regulated or higher (162):
ACAT1, ADD3, ADK, AGA, AIDA, AKR7A2, ALDH2, ALDH3B1, AOX1, AP2S1, APLP2, ATP10B, ATP1B3, ATP5F1D, ATP6V0B, ATP6V0E2, BAG1, BBLN, BCL7B, BECN1, CAPZB, CAST, CCN2, CCN5, CD81,
CDC42BPA, CERS2, CFB, CFH, CHIC2, CLGN, CLTB, COTL1, CREBL2, CSRP1, CTDSPL, CTSB, CTSO, DAP, DCTD, DDX3Y, DIAPH1, DNPH1, DST, DUSP1, EIF5A, EPHB2, FIS1, GALNT12, GALNT2,
GAMT, GAS6, GATM, GFUS, GNA11, GNB2, GNG12, GPNMB, GPX1, GREM1, GRIA2, GSN, GUK1, HERC6, HEXB, HK1, HOMER2, HOXC6, IFI6, IFITM1, IFITM2, IFT57, IGFBP2, IGFBP3, IL13RA2,
INHBA, ITGB5, JUND, KRCC1, LOX, LSM4, LTBP1, LZTFL1, MACROH2A1, MAN2B1, MCUR1, MDFIC, ME2, METRN, MFAP5, MFSD1, MLF1, NCK2, NDFIP1, NDUFB2, NDUFS7, NLGN4X, NME4, NME5, NR4A2,
OSBPL8, PAWR, PBX3, PDLIM2, PFKM, PIGT, PLS3, POLD2, POLR2E, PON2, PPIC, PPP1R14B, PPT1, PRKAR2B, PROS1, PRSS21, PTGS1, PTP4A2, PXMP2, QDPR, RABAC1, RBM3, RETREG1, RNF130, RPL31,
RPS4Y1, RUBCNL, SCD5, SCG5, SDC2, SEC61G, SEL1L3, SELENOP, SEM1, SEMA3C, SERPINA3, SERPINE1, SNX24, SRM, STC1, TCF4, TGFBI, THY1, TIMM17B, TLE5, TMEM106C, TMEM14B, TMEM231, TMEM47, TMT1A,
TOMM34, TPGS2, TPM2, TRAM1, TSPO, TTC3, TUSC3, TWIST1, TXNL4A, UBE2M, XAF1, YBX1

Down-regulated or lower (163):
FZD7, PIK3C2B, CHERP, ZBTB16, PHF20, PLIN2, ISG20, TIMM9, KLK11, DUSP4, RUNX3, HOPX, ARHGEF3, LRP8, IER5, SMG8, PLPP3, RNMT, CX3CR1, DNAJA1, ADNP, SLC5A3, VAPB, GPRC5A, PTPRO,
CRNKL1, CDC25A, MED6, TM4SF1, CST1, NOP56, NGDN, NET1, CBR3, SMAD1, NFKBIA, METTL3, LGALS1, NOL11, RNF111, FOXJ3, SPRY2, ZNF217, SNRPB2, SMPDL3A, MUC5B, HSPH1, ABCF3, HES1, IGL,
CD24, DCLRE1C, HSPA8, DUSP6, PELO, F2RL1, GEM, CCR7, MKNK2, DUSP5, SMAD7, HEY1, SCGB1D2, SLC38A2, PANK3, ARHGEF7, SFN, TFF3, TIPARP, BAG3, KEAP1, ENC1, MAVS, POU2AF1, ZMYM2,
SORL1, TOMM70, CREBBP, BHLHE40, CCNA2, IGKC, KIF14, SCGB2A1, SOX9, MYC, TXLNA, AKR1C3, MAPK6, HSPA6, ARMCX6, NUP62, KRT18, LMNB1, XBP1, FASTKD5, CEACAM1, FOSL1, RIN2, CANT1, SEMA4C,
PARP2, NXN, CEACAM5, SERTAD2, JMJD6, NIBAN1, HOXA10, MRPL57, IDI1, BTG1, MYH11, SCGB2A2, SCAND1, LRIG1, LPIN1, SUV39H1, GDF15, MCL1, DNAJB1, SPDEF, RBM15, SMAP1, ZFYVE26, MARCKS, GTF2B,
WEE1, HSPA1A, TOX3, MED17, SNX11, PUF60, RYBP, PLEKHF2, S100A9, NOSIP, EGR2, RGS2, CASP7, S100P, CEACAM6, CDC25B, LTF, CDCA4, CHD7, RREB1, CHORDC1, GPATCH8, EIF5, ZBTB11, IER2,
PCNA, TLE1, SCD, PTRH2, CCNG2, PHLDA1, ZHX2, TACSTD2, HOXB2, CEBPB, IER3, ZCCHC8, ATP1B1
